Organism: Homo sapiens
Source: Harmonizome dataset CM4AI KOLF21J CRISPRi Gene Perturbation Atlas
Set type: gene perturbation
Association: gene-gene perturbation associations by differential expression of gene A following perturbation of gene B
Measurement: gene expression by RNA-seq

Increased expression (260):
TMEM82, C4orf50, TSPAN8, SLC16A8, MLN, ZMYND10, MESP2, KCNJ8, IRX5, CHRNA10, C20orf204, UBE2L5, PRR4, P2RY8, MTMR11, CRYBB3, CYP26A1, PLEK2, OXTR, SFTPD, CDX2, PYGO1, ERAS, VTCN1, C11orf52,
PDE6A, PCDHA5, CASQ1, MRPL53, HLA-DPA1, TGM2, MSANTD1, SULT6B1, IFNE, TMEM121, CCNO, ATP6V0D2, SAA1, OVOL1, SLC22A8, DLK2, HMX3, CHRDL2, OR6B1, R3HDML, CLNK, SHISA3, ADAMTS18, FXYD3, HRC,
UBE2QL1, TMEM215, PF4V1, SPAG6, HES2, TUBA4B, PASD1, CLDN23, PAX6, GDPD5, PRB2, C1QL3, CCDC68, SH2D6, TM4SF20, CYB561D1, PCDHB9, PON1, ADRB2, TXNDC2, CPNE5, TBX20, VTN, DNAJC5B, HBA2,
MSC, LRG1, OR2L2, SEMA3G, SLC45A2, TMEM217, DRP2, GUCY2F, C11orf86, TLR5, MYOM2, PBOV1, C19orf67, ULBP2, ASPA, GABRA2, MUSK, OR7C1, CCDC17, ABCC3, OR52E4, GLOD5, TIPE2, RGCC, PTPRQ,
TEX12, FAM135B, SIRPG, SPEF1, RPS21-DT, SSC5D, MUC17, H2BK1, RTBDN, ZNF547, UGT2B10, OLFML1, NPHS2, PVALEF, MAB21L3, H3C13, LY96, ITGB3, KIF1C-AS1, C10orf105, ZNF831, STRC, GJC2, GOLGA8J, RIIAD1,
CCDC177, CSNK2A2IP, SP140L, WNT10B, ESPNL, STRIT1, TMEM31, CIMAP2, AKR7A3, TMPPE, LDLRAD2, SPMIP10, SERPINB7, GFI1B, KRT222, GALNT15, PRSS50, DUSP8, TRPC7, CIDEC, CAPN9, TBPL2, PROP1, NGB, PROC,
SAG, SUN3, TMEM86B, APOL6, KCNJ10, FGF10, MAGEA9B, DAND5, PSORS1C1, ACKR2, AVPR1B, SYNE3, RNF227, TERB1, CNTF, TCEA3, OXGR1, TMEM225B, GP5, CSTA, HSD17B13, CIROP, CFAP65, VAX2, PCDHGB1,
PCDHGB2, TFAP2B, ROPN1B, NACA2, YPEL4, LEKR1, H2BC14, FIBCD1, CPNE4, HMSD, AFAP1, TYMP, STAG3, UFSP2, CRIP2, ATG4B, XKR9, RABGAP1L, BTBD3, DCPH1, BMP1, SCD5, SMC1B, BTN3A2, CEP19,
TPPP, TRPC3, CD79B, MAPK8IP1, LINGO2, ACTA2, NHLH2, TNFRSF10A, COL25A1, RNF2, CDC42BPG, ZNF821, PTPRZ1, ING2, AJAP1, WDR89, SNCAIP, TTLL2, NDN, OLFM2, RPGRIP1, HCK, ALPK1, RUNDC3B, CCDC170,
GRIN3B, DNAH12, MRPS24, RPL3, CDX4, HEATR3, OR3A2, DHX33, GALNT13, PODXL, SETD6, CFTR, SYPL1, FBXO25, NUDT19, NEB, ANGEL2, AP2A2, MAFF, TFAP2C, AK9, SERINC2, PUM3, ZNF415, ZBTB35,
PUSL1, AKAP19, SLC4A11, ESRRG, MAD1L1, EFHC2, ZNF724, TMEM53, ITSN2, ABCF2

Decreased expression (103):
- DCDC2 (doublecortin domain containing 2)
- CAPN3 (calpain 3)
- COL12A1 (collagen type XII alpha 1 chain)
- MTMR10 (myotubularin related protein 10)
- GALNT9 (polypeptide N-acetylgalactosaminyltransferase 9)
- ANGPTL4 (angiopoietin like 4)
- KCTD4 (potassium channel tetramerization domain containing 4)
- AXDND1 (axonemal dynein light chain domain containing 1)
- CACNA1I (calcium voltage-gated channel subunit alpha1 I)
- AMDHD2 (amidohydrolase domain containing 2)
- PRRT1 (proline rich transmembrane protein 1)
- NPFF (neuropeptide FF-amide peptide precursor)
- NLRP2 (NLR family pyrin domain containing 2)
- TNFRSF19 (TNF receptor superfamily member 19)
- CDKN2D (cyclin dependent kinase inhibitor 2D)
- DGAT2L6 (diacylglycerol O-acyltransferase 2 like 6)
- CCDC85A (coiled-coil domain containing 85A)
- SLC22A14 (solute carrier family 22 member 14)
- PCDHA4 (protocadherin alpha 4)
- STOML1 (stomatin like 1)
- B3GNT8 (UDP-GlcNAc:betaGal beta-1,3-N-acetylglucosaminyltransferase 8)
- BIK (BCL2 interacting killer)
- MYL5 (myosin light chain 5)
- F7 (coagulation factor VII)
- CFAP52 (cilia and flagella associated protein 52)
- CLDN34 (claudin 34)
- LMOD2 (leiomodin 2)
- CYP2C8 (cytochrome P450 family 2 subfamily C member 8)
- TMEM265 (transmembrane protein 265)
- RAB27B (RAB27B, member RAS oncogene family)
- FAM151A (family with sequence similarity 151 member A)
- IRF4 (interferon regulatory factor 4)
- CDKL4 (cyclin dependent kinase like 4)
- ARL9 (ARF like GTPase 9)
- HJV (hemojuvelin BMP co-receptor)
- GAB3 (GRB2 associated binding protein 3)
- SERPIND1 (serpin family D member 1)
- KLF5 (KLF transcription factor 5)
- WDR5B (WD repeat domain 5B)
- ACOT2 (acyl-CoA thioesterase 2)
- NT5DC3 (5'-nucleotidase domain containing 3)
- MANEAL (mannosidase endo-alpha like)
- GNMT (glycine N-methyltransferase)
- TGFA (transforming growth factor alpha)
- RAB32 (RAB32, member RAS oncogene family)
- TMED5 (transmembrane p24 trafficking protein 5)
- CCDC146 (coiled-coil domain containing 146)
- FAAH (fatty acid amide hydrolase)
- CDC42BPA (CDC42 binding protein kinase alpha)
- RNF144B (ring finger protein 144B)
- THBS2 (thrombospondin 2)
- SERPINF1 (serpin family F member 1)
- SOX6 (SRY-box transcription factor 6)
- GARIN1B (golgi associated RAB2 interactor 1B)
- PPP1R42 (protein phosphatase 1 regulatory subunit 42)
- SAP18 (Sin3A associated protein 18)
- TIGD2 (tigger transposable element derived 2)
- TOMM40L (translocase of outer mitochondrial membrane 40 like)
- SMIM1 (small integral membrane protein 1 (Vel blood group))
- TIMP1 (TIMP metallopeptidase inhibitor 1)
- TAMALIN (trafficking regulator and scaffold protein tamalin)
- FKTN (fukutin)
- DKKL1 (dickkopf like acrosomal protein 1)
- CFAP58 (cilia and flagella associated protein 58)
- TNN (tenascin N)
- EPS8 (EGFR pathway substrate 8, signaling adaptor)
- FAU (FAU ubiquitin like and ribosomal protein S30 fusion)
- PANK1 (pantothenate kinase 1)
- GRAMD4 (GRAM domain containing 4)
- MYDGF (myeloid derived growth factor)
- IL27RA (interleukin 27 receptor subunit alpha)
- PTRH1 (peptidyl-tRNA hydrolase 1 homolog)
- HMGB3 (high mobility group box 3)
- NAPA (NSF attachment protein alpha)
- PSMA5 (proteasome 20S subunit alpha 5)
- NDUFB11 (NADH:ubiquinone oxidoreductase subunit B11)
- LYN (LYN proto-oncogene, Src family tyrosine kinase)
- RAMP1 (receptor activity modifying protein 1)
- METTL2B (methyltransferase 2B, tRNA N3-cytidine)
- C19orf84 (chromosome 19 open reading frame 84)
- SLC7A7 (solute carrier family 7 member 7)
- PGS1 (phosphatidylglycerophosphate synthase 1)
- VWCE (von Willebrand factor C and EGF domains)
- CCDC88C (coiled-coil and HOOK domain protein 88C)
- EIF1AX (eukaryotic translation initiation factor 1A X-linked)
- SUSD3 (sushi domain containing 3)
- CDC27 (cell division cycle 27)
- RNF157 (ring finger protein 157)
- VWC2 (von Willebrand factor C domain containing 2)
- SIRT6 (sirtuin 6)
- TMEM106C (transmembrane protein 106C)
- CNOT2 (CCR4-NOT transcription complex subunit 2)
- RXRB (retinoid X receptor beta)
- BBS1 (Bardet-Biedl syndrome 1)
- APRT (adenine phosphoribosyltransferase)
- C5 (complement C5)
- SCG3 (secretogranin III)
- SF3B3 (splicing factor 3b subunit 3)
- GLIS3 (GLIS family zinc finger 3)
- LRP3 (LDL receptor related protein 3)
- TIPRL (TOR signaling pathway regulator)
- ESYT3 (extended synaptotagmin 3)
- CRHR2 (corticotropin releasing hormone receptor 2)

Gene list: PRRG2
proline rich Gla (G-carboxyglutamic acid) 2.  (NCBI Entrez Gene Database, 5639)
